Organism: Homo sapiens
Source: Enrichr library LINCS L1000 Chem Pert Consensus Sigs
Set type: genes differentially expressed after treatment with a drug or compound
Resource: https://maayanlab.cloud/sigcom-lincs/#/Download

Up-regulated or higher (249):
ABHD6, ACAT2, ACKR3, ACSL3, ACSL4, ADM, ADO, AHNAK2, AK4, ALCAM, ALDOC, AQP3, ASPH, ASS1, ATP6V0E1, ATP6V1G1, AVL9, AZGP1, B4GALT5, BACE2, BAG3, BHLHE40, BIK, BNIP3, BNIP3L,
BPIFA1, CAAP1, CALML5, CASP2, CASP7, CCL20, CCNG2, CDC42SE1, CDCA4, CEACAM5, CEACAM6, CEBPB, CEMIP, CHI3L1, COXFA4L2, CPE, CRABP2, CXCL1, CXCL14, CYB5A, CYP51A1, DBI, DDIT4, DENND1B, DHCR24,
DHCR7, DHRS7, DUSP3, DUSP4, EBP, ECM1, EFNA1, EIF5A, ELOVL6, ENO2, ERG28, ERO1A, FABP7, FADS1, FADS2, FADS3, FAF2, FASN, FDFT1, FDPS, FGF13, FGFBP1, FN1, FST, G6PD,
GALNT6, GCNT3, GEM, GLUL, GNE, GPNMB, GPR137B, GPRC5A, GREM1, GSN, GULP1, HILPDA, HK2, HMGA2, HMGB3, HMGCR, HMGCS1, HMOX1, HOMER3, HPRT1, HSD11B1, HSD17B7, HSPA1A, HSPA6, HSPB8,
IDH1, IDI1, IFI6, IFNGR2, IFRD2, IGFBP2, IGFBP3, IL17RB, IL18, IL1RAP, IL1RN, IL2RG, INHBA, INSIG1, INSIG2, ISG20, JPT1, KCNK1, KLF11, KLK5, KRT14, L1CAM, LAMA3, LCN2, LDLR,
LGR4, LIPA, LIPG, LITAF, LPCAT1, LPIN1, LRP8, LSS, MAMLD1, MB, ME1, MELK, MGLL, MME, MMP3, MSMO1, MVD, MXI1, MYO1B, NDRG1, NETO2, NFIB, NPC1, NQO1, NREP,
NSDHL, NUPR1, OLFML2A, P4HA1, P4HA2, PANK3, PEX11A, PFKFB3, PFKP, PGAM1, PGK1, PHLDA1, PHLDA2, PI3, PIP, PIR, PKM, PLAU, PLIN2, PLXNA1, PNPLA3, PPP1R3C, PRSS8, PTHLH, QPRT,
QSOX1, RAB32, RAB5B, RAB8A, RAPGEF5, RDH11, RNF128, RNF4, RNMT, RRAGD, RTN2, RUNX1, S100A14, S100P, SATB2, SC5D, SCARB1, SCD, SCML1, SDC4, SDCBP, SEL1L3, SFN, SHB, SLC12A2,
SLC16A6, SLC1A1, SLC1A4, SLC2A6, SLC67A1, SLC6A14, SLC6A8, SLC75A1, SLCO4A1, SMCO4, SMPDL3A, SNX10, SPRR1B, SQLE, SQSTM1, SRD5A1, SREBF2, STC1, STK39, STX3, SYBU, TBC1D9, TCTA, TENT5A, TFAP2C,
TFPI, TGFA, THBS2, TIMP3, TM7SF2, TMEM158, TMEM41B, TMEM45A, TNC, TNNT1, TOR1A, TPD52, TRIB2, TRIB3, TRIM2, TXN, TXNRD1, UBE2C, UGT2B17, UPP1, VDAC1, VEGFA, VSNL1, ZCCHC2

Down-regulated or lower (246):
OVGP1, HLTF, GLG1, FOSB, ARMCX2, SFRP4, STX18, CCN1, DPH5, PTPRN2, LMO4, TLE4, PABPC4, ITM2A, TPM1, HPF1, TSPYL5, CD8A, GMFG, GPM6B, PER1, DIRAS3, USP11, COPS7A, ME3,
AKAP7, TCF12, NPM3, AQP1, ECI2, ID3, SRC, PDE1A, PLAC8, ABAT, TP53I3, RGS1, GLIPR1, SELENOW, NMT2, SF3A1, ABCG1, PWP1, SALL2, CXCL12, INPP5A, POP5, PAN2, SLC25A14, FBLN1,
LRRFIP1, KLHL3, ISCU, GPX1, NCOA1, MECOM, UBL3, NASP, TEK, KRT7, ESR1, MT1F, ZNF423, TCF4, RBM34, CD14, DDX46, GADD45B, PURA, SLC38A2, TIMM17B, ERP29, C7, CKAP4, UPK1B,
CYBA, OGFOD3, RGS10, FAM107A, ANXA10, HLA-DMB, VOPP1, ALDH1A1, NPTX2, HLA-DPB1, CCR2, CEP83, ARL3, HERC5, MLF1, FGF9, UPF3A, DDB2, LETMD1, SORBS2, HCLS1, MS4A6A, CDC20, INA, PMAIP1,
ID1, SRGN, TGFBR3, MT1M, LEF1, LRPAP1, BRD2, BLNK, E2F2, IPCEF1, RGCC, POU2AF1, RNF11, P2RY14, CPVL, XPO7, TAF15, SFRP1, ZDHHC11, CCDC69, CYTIP, PTX3, UQCRH, SELL, SAMHD1,
IQGAP2, PRAME, LIG1, MTIF2, ALDH2, RCAN1, SMARCA2, TRIM22, TBC1D4, SSRP1, DLC1, HNRNPM, PGR, MED24, EGR1, PLBD1, LTF, RPS26, SLC26A2, CPM, DDX10, GPRASP1, CYP24A1, DMAC2L, IFI44L,
UFC1, CEP290, GPX7, XYLT1, RGS5, FBL, HERPUD1, UPF3B, ZIC1, PBX1, ABCA8, TNFRSF17, BTG2, ADAM28, TAL1, BEX1, ATP5PB, PODXL, RERE, KLRK1, PTCH1, EHBP1, BCAS2, IGFBP4, CSGALNACT1,
SEPHS1, MAL, MPPED2, UBE2S, DRC9, CFAP298, EXOSC5, BBOF1, UAP1, NUDT9, POLR3B, RNASE6, SLC23A2, IRF8, SOX17, CTSE, EFHC1, TMEM231, YLPM1, EIF5B, JADE1, MGP, AMT, FKBP11, TRIT1,
BOP1, ARHGDIB, GRIA2, GJA1, LAMB1, ATF3, ACSL5, VTCN1, FGFR3, GABRP, S100A12, CCN2, CHGB, TESC, GZMH, KCTD12, DST, FDXR, PROM1, PLCL2, RPL5, PLAAT1, SCN3A, ALDH1A2, RELB,
SMC6, RBM3, GRB14, CACNA1D, APOBEC3G, TPPP3, MYCL, PNMA8A, CD34, F13A1, OARD1, SCD5, EPHX2, NAP1L3, COL3A1, ASRGL1, ODC1, MSX1, GZMB, ID4, ZEB1

Gene set: UNC-1999
